# MMADHC

Organism: Homo sapiens
Source: Harmonizome dataset CM4AI KOLF21J CRISPRi Gene Perturbation Atlas
Set type: gene perturbation
Association: gene-gene perturbation associations by differential expression of gene A following perturbation of gene B
Measurement: gene expression by RNA-seq

methylmalonic aciduria (cobalamin deficiency) cblD type, with homocystinuria. This gene encodes a mitochondrial protein that is involved in an early step of vitamin B12 metabolism. Vitamin B12 (cobalamin) is essential for normal development and survival in humans. Mutations in this gene cause methylmalonic aciduria and homocystinuria type cblD (MMADHC), a disorder of cobalamin metabolism that is characterized by decreased levels of the coenzymes adenosylcobalamin and methylcobalamin. Pseudogenes have been identified on chromosomes 11 and X.[provided by RefSeq, Nov 2008] (NCBI Entrez Gene Database, 27249)

Increased expression (252):
CHADL, RRAD, CRISP1, CLEC19A, NRAP, CCDC62, MUC5B, PAX6, BMP8B, TCL1A, ADH1A, CIITA, CCNB3, CILP, NPAP1, C1orf53, CHRNG, AKAP14, ADGRE3, ALOX15, SPINK4, CYP2E1, TMEM176A, ADRB2, NDST4,
GPR22, OR52E8, SLC39A5, FOXJ1, TREML1, NCCRP1, MPL, LGALS2, KLLN, ABCA6, SERTM1, CHRNA10, GPAT2, FAM9B, GNG13, GMNC, BRINP2, POSTN, GADL1, BAAT, PTGER1, TDRD1, OR2AJ1, KCNIP3, SMIM5,
CLEC5A, OCSTAMP, CLCF1, LOC107986837, GARIN1A, MPIG6B, CCDC187, TENT5C, TMEM271, NECTIN4, CAPN9, DUSP9, FOXN4, APOBEC3H, PAPOLB, CFAP299, ACP4, LRTM3, CSNK2A2IP, SPATA31H1, THSD8, TBC1D3I, ADAMTSL4-AS2, LOC124902436, H4C12,
C20orf204, FYB2, GLYATL1B, TSPAN1, HNF1B, LTF, MAP1LC3C, OR1F1, KLHL33, OAS3, NKX2-3, DDX43, LBHD1, MS4A6E, CD5, LY86, ZACN, BBS5, CATSPER3, ASIC3, FRK, FGFBP2, CCR9, TMEM179, CDK5R2,
PIWIL1, PGC, ADGRG1, DMBX1, NPIPB9, NAPSA, B4GALNT2, SPEF1, PTPN22, NPPA, ENDOU, PALMD, FNDC9, ABCG8, ARHGAP20, ZP2, FGR, PLA2G4D, GDPD4, BATF2, ACSM1, AGR2, CALML6, SCGB1A1, SCNN1B,
CRYBA1, KLK3, RFX8, P2RX3, HHATL, ANKRD60, IRGM, TAS2R50, C2orf66, WFDC8, HPX, LAIR1, CGB7, RESP18, RIPPLY2, MR1, SLC13A5, P2RX2, VWA7, NXNL1, TNR, MUC16, PIH1D2, LOC124906892, CDH17,
ERAP2, BTBD19, TNMD, PLA2G2C, RAB7B, PODN, ANPEP, ASCL3, TWIST1, SPDEF, FXYD2, DBH, CEND1, OTP, CLEC18B, TMPRSS12, CLCNKA, PTCRA, LST1, ACTR3C, CYTH4, CHRM4, GPBAR1, NYX, IL23R,
LRRC74B, WFDC10A, AQP1, CCDC177, SERPINB4, EOMES, GALNT15, NRGN, SLC52A1, SAV1, TTLL11, ZNF219, RBPMS2, SNX19, YY2, POFUT2, TSPAN4, XPR1, C19orf85, ADM5, KCNK7, ENO2, ECE2, ERN2, ZNF582,
PTPRO, RAMP1, HCK, PLPPR4, FPR3, ORC3, COMMD8, CCDC134, PIH1D1, MCM2, ICE1, MALT1, APOC1, ADAT2, TBC1D22A, MTMR9, HMGXB3, RELL2, NFAM1, SHISA5, CPE, CRY2, TBCD, RAB13, TUT1,
CLIC4, ARF6, MTFP1, C1QL1, FRAT2, TMEM14B, UHRF1, MAN2A2, SPDYE12, ARHGEF6, ACTC1, F8, TIPARP, NCOA1, HSPB1, NCBP3, MRPL47, TTC7A, AARS2, PNPLA6, WDSUB1, TXNDC16, TAF1B, ABHD10, PKIG,
ASMTL, FBXO7

Decreased expression (119):
- ZBTB12 (zinc finger and BTB domain containing 12)
- DSCAM (DS cell adhesion molecule)
- PABPC1L2A (poly(A) binding protein cytoplasmic 1 like 2A)
- NPIPB7 (nuclear pore complex interacting protein family member B7)
- SMOC1 (SPARC related modular calcium binding 1)
- ITGB1BP2 (integrin subunit beta 1 binding protein 2)
- CXCR4 (C-X-C motif chemokine receptor 4)
- PXDC1 (PX domain containing 1)
- CFAP52 (cilia and flagella associated protein 52)
- HBA2 (hemoglobin subunit alpha 2)
- FHAD1 (forkhead associated phosphopeptide binding domain 1)
- MSLN (mesothelin)
- CLIP4 (CAP-Gly domain containing linker protein family member 4)
- PNMA3 (PNMA family member 3)
- F13A1 (coagulation factor XIII A chain)
- OR2A25 (olfactory receptor family 2 subfamily A member 25)
- ZNF572 (zinc finger protein 572)
- SIAE (sialic acid acetylesterase)
- HSF5 (heat shock transcription factor 5)
- OTUB2 (OTU deubiquitinase, ubiquitin aldehyde binding 2)
- MCOLN3 (mucolipin TRP cation channel 3)
- FADS6 (fatty acid desaturase 6)
- OLIG1 (oligodendrocyte transcription factor 1)
- ADAM33 (ADAM metallopeptidase domain 33)
- CLDN5 (claudin 5)
- DDR2 (discoidin domain receptor tyrosine kinase 2)
- TMEM121B (transmembrane protein 121B)
- ADAM11 (ADAM metallopeptidase domain 11)
- H4C11 (H4 clustered histone 11)
- RAG1 (recombination activating 1)
- PGAM2 (phosphoglycerate mutase 2)
- C9orf152 (chromosome 9 open reading frame 152)
- FSD2 (fibronectin type III and SPRY domain containing 2)
- RASL11A (RAS like family 11 member A)
- MAP6 (microtubule associated protein 6)
- C2orf80 (chromosome 2 open reading frame 80)
- FKBPL (FKBP prolyl isomerase like)
- TRPA1 (transient receptor potential cation channel subfamily A member 1)
- TMEM79 (transmembrane protein 79)
- ZNF493 (zinc finger protein 493)
- TMEM54 (transmembrane protein 54)
- LINC02610 (long independently transcribed non-coding RNA 2610)
- HIF1A (hypoxia inducible factor 1 subunit alpha)
- ZBTB22 (zinc finger and BTB domain containing 22)
- CCDC174 (coiled-coil domain containing 174)
- GCK (glucokinase)
- MRPS7 (mitochondrial ribosomal protein S7)
- TTC39A (tetratricopeptide repeat domain 39A)
- SERPINF1 (serpin family F member 1)
- ZNF707 (zinc finger protein 707)
- MPV17L (MPV17 mitochondrial inner membrane protein like)
- LINS1 (lines homolog 1)
- LAMA4 (laminin subunit alpha 4)
- QRFPR (pyroglutamylated RFamide peptide receptor)
- OR2A14 (olfactory receptor family 2 subfamily A member 14)
- CCDC158 (coiled-coil domain containing 158)
- EFHB (EF-hand domain family member B)
- LLPH (LLP homolog, long-term synaptic facilitation factor)
- USP4 (ubiquitin specific peptidase 4)
- GPHRA (golgi pH regulator A)
- MMADHC (metabolism of cobalamin associated D)
- SLC5A10 (solute carrier family 5 member 10)
- NAB2 (NGFI-A binding protein 2)
- ZBTB3 (zinc finger and BTB domain containing 3)
- LMO4 (LIM domain only 4)
- FBXO6 (F-box protein 6)
- COL7A1 (collagen type VII alpha 1 chain)
- MYH2 (myosin heavy chain 2)
- ABTB2 (ankyrin repeat and BTB domain containing 2)
- WDR11 (WD repeat domain 11)
- SNCA (synuclein alpha)
- MAPKAPK2 (MAPK activated protein kinase 2)
- BICD2 (BICD cargo adaptor 2)
- TIGD6 (tigger transposable element derived 6)
- ZNF165 (zinc finger protein 165)
- SBSPON (somatomedin B and thrombospondin type 1 domain containing)
- NDNF (neuron derived neurotrophic factor)
- KANSL2 (KAT8 regulatory NSL complex subunit 2)
- TRPM4 (transient receptor potential cation channel subfamily M member 4)
- UBN2 (ubinuclein 2)
- GCAT (glycine C-acetyltransferase)
- DPH7 (diphthamide biosynthesis 7)
- WDR1 (WD repeat domain 1)
- ALDH1A2 (aldehyde dehydrogenase 1 family member A2)
- ELOVL4 (ELOVL fatty acid elongase 4)
- IL20RB (interleukin 20 receptor subunit beta)
- FBLN2 (fibulin 2)
- AGMAT (agmatinase (putative))
- E2F4 (E2F transcription factor 4)
- ZFYVE19 (zinc finger FYVE-type containing 19)
- PROK2 (prokineticin 2)
- WNK1 (WNK lysine deficient protein kinase 1)
- CRABP1 (cellular retinoic acid binding protein 1)
- PEX16 (peroxisomal biogenesis factor 16)
- JAK1 (Janus kinase 1)
- IFITM2 (interferon induced transmembrane protein 2)
- TPD52L2 (TPD52 like 2)
- WARS2 (tryptophanyl tRNA synthetase 2, mitochondrial)
- FAM124A (family with sequence similarity 124 member A)
- TCF7L2 (transcription factor 7 like 2)
- PRDM2 (PR/SET domain 2)
- PRKG1 (protein kinase cGMP-dependent 1)
- PEMT (phosphatidylethanolamine N-methyltransferase)
- MPRIP (myosin phosphatase Rho interacting protein)
- SCP2 (sterol carrier protein 2)
- GALNT8 (polypeptide N-acetylgalactosaminyltransferase 8)
- PTPRA (protein tyrosine phosphatase receptor type A)
- ZNG1C (Zn regulated GTPase metalloprotein activator 1C)
- CNOT8 (CCR4-NOT transcription complex subunit 8)
- DSC2 (desmocollin 2)
- HGSNAT (heparan-alpha-glucosaminide N-acetyltransferase)
- LDLR (low density lipoprotein receptor)
- ZMYM1 (zinc finger MYM-type containing 1)
- KREMEN1 (kringle containing transmembrane protein 1)
- IMP4 (IMP U3 small nucleolar ribonucleoprotein 4)
- NDUFB4 (NADH:ubiquinone oxidoreductase subunit B4)
- LRRC40 (leucine rich repeat containing 40)
- COL28A1 (collagen type XXVIII alpha 1 chain)
- TESK2 (testis associated actin remodelling kinase 2)
